Organism: Homo sapiens
Source: Harmonizome dataset LINCS L1000 CMAP Signatures of Differentially Expressed Genes for Small Molecules
Set type: small molecule perturbation
Association: gene-small molecule associations by differential expression of gene following small molecule perturbation
Measurement: gene expression by L1000 assay

Increased expression (17):
WT1 TNFRSF11B MMP3 TPD52L1 GRB7 SCGB1D2 VCL NIBAN1 GPRC5B AMIGO2 RBP1 SCGB2A2 DHRS2 MICAL2 LGR4 CA2 DAAM1

Decreased expression (11):
- ABHD2 (abhydrolase domain containing 2, acylglycerol lipase)
- CDC42 (cell division cycle 42)
- CEACAM5 (CEA cell adhesion molecule 5)
- DERA (deoxyribose-phosphate aldolase)
- IGHD (immunoglobulin heavy constant delta)
- LOX (lysyl oxidase)
- MAOA (monoamine oxidase A)
- MSMB (microseminoprotein beta)
- PKIA (cAMP-dependent protein kinase inhibitor alpha)
- SLC4A4 (solute carrier family 4 member 4)
- TMEM243 (transmembrane protein 243)

Gene list: BRD-A50675702_-666_MCF7_6.0_h_10.0_um
